# L-Eflornithine (monohydrochloride)_HepG2/C3A

Organism: Homo sapiens
Source: Harmonizome dataset Tahoe Therapeutics Tahoe 100M Perturbation Atlas
Set type: drug perturbation
Association: gene-drug perturbation associations by differential expression of gene following drug perturbation
Measurement: gene expression by RNA-seq

L-Eflornithine (monohydrochloride) perturbation in HepG2/C3A cell line (Tahoe Therapeutics)

Increased expression (100):
SERPINE1, ERRFI1, FN1, SLC38A2, PLCB1, APOB, VCL, ITGA2, C3, DSPP, PLOD2, GPC3, ITGAV, SERPINA1, ARHGAP9, ITGB1, VEGFA, TRIM26, PAWR, FNDC3B, JMJD1C, DCBLD2, MACF1, GPAM, DSCAM,
RALGAPA2, LRRTM4, AFDN, MT2A, VPS54, APLP2, DLC1, VMP1, MSI2, SLC2A3, MDM2, SPTBN1, SMAD3, MALT1, ENO1, FRMD5, PTBP3, MAP4K4, PSME4, TBC1D8, ACTR3, KIF1B, PRAG1, DENND4A, MRTFA,
RBM25, PTPN12, ZSWIM5, RPL3, EPS8, SPATS2L, ENAH, ITGB5, RBM39, SMURF2, YTHDC1, BCL2L1, UACA, LCOR, CEMIP2, AGAP1, DOCK4, CRLS1, NRIP1, AKAP13, P4HA1, IGF2BP2, MAML2, ABTB3, SVIL,
ARHGEF18, ABCA5, ATP1A4, PUM2, CPE, TM4SF1, ASAP2, CUL3, ACSL4, MYH9, DST, RUNX1, ARHGAP5, MAN1A1, RTN4, CRIM1, MBNL3, ANKRD12, CTNND1, RERE, MAGI2, SDC4, ABCA1, SPAG9, HP1BP3

Decreased expression (100):
IGF2, RPS8, RPL37A, CCL20, ROBO1, GK, GAPDH, HSPA5, CP, IGFBP1, NPAS2, RPS13, FTL, SERPINA3, DTNA, HSP90AA1, RPL35A, AHSG, RPL38, EHBP1, RPS29, GCLC, MAP1B, RNF213, HDLBP,
FOSB, DDIT4, SLC38A1, RPL32, ATF3, SLC9A1, INTS6, TNFAIP3, CMIP, FABP1, APOE, VDAC1, RPS19, RACK1, RPL10A, TFRC, RRBP1, APOA1, SQSTM1, AKAP12, NEDD9, AKR1C1, RPLP2, GNAS, COPB2,
STK17A, KRT23, NPR2, EXT1, SRPK1, DNAH5, CANX, SOX5, LMCD1, SLC7A11, DNAH17, SOD2, RPLP1, RAPGEF5, PLXDC2, ATF6, DUSP6, RPS16, SEC24D, SYNE1, JUN, TNFRSF10B, PNPLA8, GOLGB1, IRF2BP2,
FAM162A, CD2AP, UGDH, SYN3, TMSB10, RPL28, MORF4L2, TXNRD1, BMERB1, IARS1, KDM5B, RPL34, RPS25, RPS10, AEBP2, HNRNPU, EEF1B2, TCERG1, ABAT, RAI14, SRP54, ANKIB1, BAZ2A, RBBP6, XBP1
